# LJP005 MCF7 24H-mitoxantrone-3.33

Organism: Homo sapiens
Source: Enrichr library LINCS L1000 Chem Pert
Set type: genes differentially expressed after treatment with a drug or compound
Resource: https://clue.io/

Up-regulated or higher (131):
- CDKN1A (cyclin dependent kinase inhibitor 1A)
- COMP (cartilage oligomeric matrix protein)
- WSB1 (WD repeat and SOCS box containing 1)
- HLA-DQB1 (major histocompatibility complex, class II, DQ beta 1)
- ADGRF5 (adhesion G protein-coupled receptor F5)
- CTSK (cathepsin K)
- HDAC9 (histone deacetylase 9)
- MLLT11 (MLLT11 transcription factor 7 cofactor)
- P4HA1 (prolyl 4-hydroxylase subunit alpha 1)
- GUK1 (guanylate kinase 1)
- HLA-DQA1 (major histocompatibility complex, class II, DQ alpha 1)
- CLGN (calmegin)
- ACKR3 (atypical chemokine receptor 3)
- ABHD4 (abhydrolase domain containing 4, N-acyl phospholipase B)
- TUBB2B (tubulin beta 2B class IIb)
- PCK1 (phosphoenolpyruvate carboxykinase 1)
- TXNIP (thioredoxin interacting protein)
- RAMP1 (receptor activity modifying protein 1)
- ANOS1 (anosmin 1)
- ALDH1A3 (aldehyde dehydrogenase 1 family member A3)
- CPE (carboxypeptidase E)
- TSPAN4 (tetraspanin 4)
- TMEM45A (transmembrane protein 45A)
- STOM (stomatin)
- BSG (basigin (Ok blood group))
- LBH (LBH regulator of Wnt signaling pathway)
- CCN2 (cellular communication network factor 2)
- IGFBP3 (insulin like growth factor binding protein 3)
- CDH11 (cadherin 11)
- MSLN (mesothelin)
- GUSBP3 (GUSB pseudogene 3)
- ETS2 (ETS proto-oncogene 2, transcription factor)
- IFI6 (interferon alpha inducible protein 6)
- SPRY4 (sprouty RTK signaling antagonist 4)
- CTSB (cathepsin B)
- APOC2 (apolipoprotein C2)
- CHN1 (chimerin 1)
- HLA-C (major histocompatibility complex, class I, C)
- COLEC12 (collectin subfamily member 12)
- RNASET2 (ribonuclease T2)
- GPX3 (glutathione peroxidase 3)
- SERPINI1 (serpin family I member 1)
- ARG2 (arginase 2)
- EPAS1 (endothelial PAS domain protein 1)
- TP53I3 (tumor protein p53 inducible protein 3)
- PRNP (prion protein (Kanno blood group))
- RBP1 (retinol binding protein 1)
- H1-2 (H1.2 linker histone, cluster member)
- IFITM1 (interferon induced transmembrane protein 1)
- AXL (AXL receptor tyrosine kinase)
- COXFA4L2 (cytochrome c oxidase hypoxia associated subunit FA4L2)
- GADD45B (growth arrest and DNA damage inducible beta)
- EIF5A (eukaryotic translation initiation factor 5A)
- RND3 (Rho family GTPase 3)
- GABARAPL1 (GABA type A receptor associated protein like 1)
- STAT3 (signal transducer and activator of transcription 3)
- FST (follistatin)
- MYO1B (myosin IB)
- RGS5 (regulator of G protein signaling 5)
- TGFA (transforming growth factor alpha)
- CADM1 (cell adhesion molecule 1)
- TKTL1 (transketolase like 1)
- EPHX1 (epoxide hydrolase 1)
- PRAME (PRAME nuclear receptor transcriptional regulator)
- TSPAN7 (tetraspanin 7)
- FOSB (FosB proto-oncogene, AP-1 transcription factor subunit)
- HSP90B1 (heat shock protein 90 beta family member 1)
- CXADR (CXADR cell adhesion molecule)
- TMEM158 (transmembrane protein 158)
- MIR22HG (MIR22 host gene)
- ALDOC (aldolase, fructose-bisphosphate C)
- ISG15 (ISG15 ubiquitin like modifier)
- CSRP2 (cysteine and glycine rich protein 2)
- CXCR4 (C-X-C motif chemokine receptor 4)
- LOC100272216
- CD9 (CD9 molecule)
- IRF6 (interferon regulatory factor 6)
- YPEL5 (yippee like 5)
- STAT1 (signal transducer and activator of transcription 1)
- DUSP10 (dual specificity phosphatase 10)
- TSPAN12 (tetraspanin 12)
- ATP10B (ATPase phospholipid transporting 10B (putative))
- TIMP3 (TIMP metallopeptidase inhibitor 3)
- LGALS1 (galectin 1)
- MS4A4A (membrane spanning 4-domains A4A)
- FEZ1 (fasciculation and elongation protein zeta 1)
- STC1 (stanniocalcin 1)
- COL13A1 (collagen type XIII alpha 1 chain)
- DKK3 (dickkopf Wnt signaling pathway inhibitor 3)
- GADD45A (growth arrest and DNA damage inducible alpha)
- MAOA (monoamine oxidase A)
- LIMCH1 (LIM and calponin homology domains 1)
- NT5E (5'-nucleotidase ecto)
- CLIC5 (CLIC family member 5)
- MFAP5 (microfibril associated protein 5)
- CTSS (cathepsin S)
- DDB2 (damage specific DNA binding protein 2)
- CCN1 (cellular communication network factor 1)
- KLF4 (KLF transcription factor 4)
- VIM (vimentin)
- ECM1 (extracellular matrix protein 1)
- NR4A2 (nuclear receptor subfamily 4 group A member 2)
- FOS (Fos proto-oncogene, AP-1 transcription factor subunit)
- PLD3 (phospholipase D family member 3)
- MCOLN1 (mucolipin TRP cation channel 1)
- GM2A (ganglioside GM2 activator)
- NPIPB3 (nuclear pore complex interacting protein family member B3)
- IGFBP2 (insulin like growth factor binding protein 2)
- PRSS21 (serine protease 21)
- BTG3 (BTG anti-proliferation factor 3)
- TSPAN3 (tetraspanin 3)
- SLC6A8 (solute carrier family 6 member 8)
- ATP5F1E (ATP synthase F1 subunit epsilon)
- CYP1A1 (cytochrome P450 family 1 subfamily A member 1)
- TRIM22 (tripartite motif containing 22)
- COL11A1 (collagen type XI alpha 1 chain)
- IGFBP7 (insulin like growth factor binding protein 7)
- AREG (amphiregulin)
- ZMAT3 (zinc finger matrin-type 3)
- GPX1 (glutathione peroxidase 1)
- SAMD4A (sterile alpha motif domain containing 4A)
- SULF1 (sulfatase 1)
- ATF3 (activating transcription factor 3)
- FOSL1 (FOS like 1, AP-1 transcription factor subunit)
- SDC2 (syndecan 2)
- DNAJC6 (DnaJ heat shock protein family (Hsp40) member C6)
- SCPEP1 (serine carboxypeptidase 1)
- AOC1 (amine oxidase copper containing 1)
- LGMN (legumain)
- GREM1 (gremlin 1, DAN family BMP antagonist)
- CPM (carboxypeptidase M)

Down-regulated or lower (91):
- E2F8 (E2F transcription factor 8)
- TNFAIP6 (TNF alpha induced protein 6)
- GABPB1 (GA binding protein transcription factor subunit beta 1)
- PBK (PDZ binding kinase)
- CX3CR1 (C-X3-C motif chemokine receptor 1)
- ASPM (assembly factor for spindle microtubules)
- HSPA8 (heat shock protein family A (Hsp70) member 8)
- SMAD1 (SMAD family member 1)
- MREG (melanoregulin)
- XBP1 (X-box binding protein 1)
- PDZK1 (PDZ domain containing 1)
- NPY1R (neuropeptide Y receptor Y1)
- TTK (TTK protein kinase)
- CDCA4 (cell division cycle associated 4)
- NDC80 (NDC80 kinetochore complex component)
- KIF20A (kinesin family member 20A)
- PRC1 (protein regulator of cytokinesis 1)
- ELANE (elastase, neutrophil expressed)
- CENPA (centromere protein A)
- PLK1 (polo like kinase 1)
- CENPF (centromere protein F)
- KIF11 (kinesin family member 11)
- CCNE2 (cyclin E2)
- UAP1 (UDP-N-acetylglucosamine pyrophosphorylase 1)
- DNAJB1 (DnaJ heat shock protein family (Hsp40) member B1)
- NET1 (neuroepithelial cell transforming 1)
- DEPTOR (DEP domain containing MTOR interacting protein)
- DCPH1 (damage control phosphatase 1)
- GNE (glucosamine (UDP-N-acetyl)-2-epimerase/N-acetylmannosamine kinase)
- TACSTD2 (tumor associated calcium signal transducer 2)
- DLGAP5 (DLG associated protein 5)
- PUF60 (poly(U) binding splicing factor 60)
- FCGBP (Fc gamma binding protein)
- SERPINA1 (serpin family A member 1)
- SUV39H1 (SUV39H1 histone lysine methyltransferase)
- CPD (carboxypeptidase D)
- MELK (maternal embryonic leucine zipper kinase)
- NUP62 (nucleoporin 62)
- MNDA (myeloid cell nuclear differentiation antigen)
- NRIP1 (nuclear receptor interacting protein 1)
- AURKA (aurora kinase A)
- MAPK6 (mitogen-activated protein kinase 6)
- MSH6 (mutS homolog 6)
- NOL11 (nucleolar protein 11)
- B3GNT1
- MCM10 (minichromosome maintenance 10 replication initiation factor)
- FCER1A (Fc epsilon receptor Ia)
- LTF (lactotransferrin)
- APEX1 (apurinic/apyrimidinic endodeoxyribonuclease 1)
- DLK1 (delta like non-canonical Notch ligand 1)
- POLE2 (DNA polymerase epsilon 2, accessory subunit)
- NFYA (nuclear transcription factor Y subunit alpha)
- CA2 (carbonic anhydrase 2)
- FMO5 (flavin containing dimethylaniline monoxygenase 5)
- SMC3 (structural maintenance of chromosomes 3)
- MYC (MYC proto-oncogene, bHLH transcription factor)
- TAF15 (TATA-box binding protein associated factor 15)
- MKI67 (marker of proliferation Ki-67)
- JADE2 (jade family PHD finger 2)
- PPBP (pro-platelet basic protein)
- LMNB1 (lamin B1)
- TCN1 (transcobalamin 1)
- IMPA2 (inositol monophosphatase 2)
- TFF1 (trefoil factor 1)
- NCAPG (non-SMC condensin I complex subunit G)
- DBF4 (DBF4-CDC7 kinase regulatory subunit)
- TBL1X (transducin beta like 1 X-linked)
- IGF1R (insulin like growth factor 1 receptor)
- TMPO (thymopoietin)
- GLOD4 (glyoxalase domain containing 4)
- SMC4 (structural maintenance of chromosomes 4)
- RFC3 (replication factor C subunit 3)
- TOP2A (DNA topoisomerase II alpha)
- CCNF (cyclin F)
- FGG (fibrinogen gamma chain)
- CEP55 (centrosomal protein 55)
- CCNA2 (cyclin A2)
- TIMM9 (translocase of inner mitochondrial membrane 9)
- HPGD (15-hydroxyprostaglandin dehydrogenase)
- PLK4 (polo like kinase 4)
- FGB (fibrinogen beta chain)
- JMJD6 (jumonji domain containing 6, arginine demethylase and lysine hydroxylase)
- GATA3 (GATA binding protein 3)
- TLR4 (toll like receptor 4)
- TUBB (tubulin beta class I)
- ELP1 (elongator acetyltransferase complex subunit 1)
- SPINK1 (serine peptidase inhibitor Kazal type 1)
- S100A12 (S100 calcium binding protein A12)
- TMEM97 (transmembrane protein 97)
- TPX2 (TPX2 microtubule nucleation factor)
- CDC25A (cell division cycle 25A)
